Set: CPC006 RMUGS 6H-l-sulforophane-10.0
Species: Homo sapiens
Database: Enrichr library LINCS L1000 Chem Pert
Set type: genes differentially expressed after treatment with a drug or compound
Resource: https://clue.io/

Up-regulated or higher (78):
ABHD6 ACRV1 ADCY2 ADD3 ADH5 ALDH18A1 ALDH6A1 ALX3 AMT AMZ2 ANKRD36BP2 ANXA2P1 ANXA2P2 APBB2 ARID1A ARRB2 ASAH1 ATXN7L1 B3GALT1 BBLN BNC2 BSPRY CCNL2 CDC42 CDC45
CDH2 CDHR1 CELA2B CEP135 CEP97 CLCN7 CLN3 CNPPD1 CNTN1 COL4A3 CRISP3 CRK CTRB2 DDR1 DDX19A DENR DICER1 DNAH3 DNAJC9 DSG2 EPB41L1 ERLIN1 FAM234B FGA GATA3
GNAI2 HCG4 HSP90B1 HSPH1 IGHM KAT6A KLHL35 LOC644450 MBNL1 MELK MTHFD2 NAXD NOTCH1 NREP OGFOD2 OTOF PAPPA2 PHGDH PTK2B QTGAL REG1CP RPL39L RRN3 SEC61A2 SNTB2
SYNGR3 VIPAS39 ZNF586

Down-regulated or lower (57):
COMMD8, KCNA3, SRC, IFT122, ATP2B1, MAP2K2, H2BC8, FLT3, CACNA1I, KRT19P2, RAB3GAP2, SMARCD2, RNF34, RREB1, INVS, KCND3, PGGT1B, WNT7A, CEP76, ENDOU, NCR3, SPINK2, SOX11, PRPF18, DSN1,
RPA1, CCND2, LMX1B, NPHS2, TRAM2, KIF17, NPHS1, MT1G, RFPL1S, NPEPL1, CAPG, REEP4, WSB2, MTMR7, ATF5, MEIS3P1, IMPG1, GGTLC1, SYNRG, ABCC5, NBR1, MAP2K5, PTPN12, OR7A5, ATP2B3,
AKAP13, AGPAT1, ETF1, IL6ST, ZXDB, DENND3, CACNB2
